# CPC017 A549 6H-npc 15199-10.0

Organism: Homo sapiens
Source: Enrichr library LINCS L1000 Chem Pert
Set type: genes differentially expressed after treatment with a drug or compound
Resource: https://clue.io/

Up-regulated or higher (86):
- ACO2 (aconitase 2)
- ADH5 (alcohol dehydrogenase 5 (class III), chi polypeptide)
- ADRA2A (adrenoceptor alpha 2A)
- ADRA2B (adrenoceptor alpha 2B)
- ADRB3 (adrenoceptor beta 3)
- ALDOA (aldolase, fructose-bisphosphate A)
- APBA1 (amyloid beta precursor protein binding family A member 1)
- APOBEC3A (apolipoprotein B mRNA editing enzyme catalytic subunit 3A)
- APOBEC3B (apolipoprotein B mRNA editing enzyme catalytic subunit 3B)
- ARFIP1 (ARF interacting protein 1)
- ARHGAP11A (Rho GTPase activating protein 11A)
- ARID5B (AT-rich interaction domain 5B)
- ATP2B3 (ATPase plasma membrane Ca2+ transporting 3)
- ATP5PO (ATP synthase peripheral stalk subunit OSCP)
- ATP6V0E1 (ATPase H+ transporting V0 subunit e1)
- BCAP29 (B cell receptor associated protein 29)
- BCL7A (BAF chromatin remodeling complex subunit BCL7A)
- BTBD2 (BTB domain containing 2)
- BTF3P11 (basic transcription factor 3 pseudogene 11)
- BUB1 (BUB1 mitotic checkpoint serine/threonine kinase)
- CACNB1 (calcium voltage-gated channel auxiliary subunit beta 1)
- CAPN1 (calpain 1)
- CASP6 (caspase 6)
- CBLL1 (Cbl proto-oncogene like 1)
- CCDC144A (coiled-coil domain containing 144A)
- CCL2 (C-C motif chemokine ligand 2)
- CCNB2 (cyclin B2)
- CEP85 (centrosomal protein 85)
- CLEC1B (C-type lectin domain family 1 member B)
- COPS8 (COP9 signalosome subunit 8)
- CREBBP (CREB binding lysine acetyltransferase)
- CTAGE11P (CTAGE family member 11, pseudogene)
- CTNNA1 (catenin alpha 1)
- CTSE (cathepsin E)
- CYP1A2 (cytochrome P450 family 1 subfamily A member 2)
- CYTH1 (cytohesin 1)
- DBI (diazepam binding inhibitor, acyl-CoA binding protein)
- DCAF6 (DDB1 and CUL4 associated factor 6)
- DENR (density regulated re-initiation and release factor)
- DKFZP434A062 (uncharacterized LOC26102)
- DOC2A (double C2 domain alpha)
- DYRK1B (dual specificity tyrosine phosphorylation regulated kinase 1B)
- EPS15 (epidermal growth factor receptor pathway substrate 15)
- EPS8L1 (EPS8 signaling adaptor L1)
- ERG (ETS transcription factor ERG)
- ERG28 (ergosterol biosynthesis 28 homolog)
- ETF1 (eukaryotic translation termination factor 1)
- FPGS (folylpolyglutamate synthase)
- FRZB (frizzled related protein)
- FZD9 (frizzled class receptor 9)
- GRIK1 (glutamate ionotropic receptor kainate type subunit 1)
- GYPA (glycophorin A (MNS blood group))
- HAUS5 (HAUS augmin like complex subunit 5)
- HCCS (holocytochrome c synthase)
- HS3ST3A1 (heparan sulfate-glucosamine 3-sulfotransferase 3A1)
- HUS1 (HUS1 checkpoint clamp component)
- IFFO1 (intermediate filament family orphan 1)
- IFT81 (intraflagellar transport 81)
- INVS (inversin)
- ITGB1BP1 (integrin subunit beta 1 binding protein 1)
- ITPR1 (inositol 1,4,5-trisphosphate receptor type 1)
- KDM4C (lysine demethylase 4C)
- LAP3 (leucine aminopeptidase 3)
- LGI1 (leucine rich glioma inactivated 1)
- MAP7D1 (MAP7 domain containing 1)
- MAPK1IP1L (mitogen-activated protein kinase 1 interacting protein 1 like)
- MLEC (malectin)
- NHLRC2 (NHL repeat containing 2)
- NPHP4 (nephrocystin 4)
- NR4A3 (nuclear receptor subfamily 4 group A member 3)
- OR10J1 (olfactory receptor family 10 subfamily J member 1)
- OTUB1 (OTU deubiquitinase, ubiquitin aldehyde binding 1)
- PLS1 (plastin 1)
- PPP6R1 (protein phosphatase 6 regulatory subunit 1)
- PRAF2 (PRA1 domain family member 2)
- PREPL (prolyl endopeptidase like)
- RETREG2 (reticulophagy regulator family member 2)
- RNF34 (ring finger protein 34)
- SEC22B (SEC22 homolog B, vesicle trafficking protein)
- SORBS3 (sorbin and SH3 domain containing 3)
- STUM (stum, mechanosensory transduction mediator homolog)
- TBC1D1 (TBC1 domain family member 1)
- TIPARP (TCDD inducible poly(ADP-ribose) polymerase)
- TRIM13 (tripartite motif containing 13)
- UBQLN2 (ubiquilin 2)
- ZNF451 (zinc finger protein 451)

Down-regulated or lower (71):
ABCA2, ABCA5, ABCA6, ABHD5, ADAMTS2, ADGRB3, ADGRF5, AHNAK, AK2, AKT1, ALDOB, APBA3, API5, AQP1, ARHGAP35, ARL6IP4, ARMC9, ATXN1, BAHCC1, BBS4, BGN, BHLHE40, BICD2, BNC2, CACNA1I,
CARMIL1, CASKIN2, CCNF, CDHR1, CDKN2D, CEACAM5, CPNE6, CTRB2, DKC1, DMAC2, DYNC2LI1, ERGIC3, ERLIN1, ETHE1, FDFT1, FGFR2, FXYD6, FXYD7, GATA3, GPATCH8, GTF2E2, GYG2, GYS1, HEMK1, LHX1,
MELK, NOS3, NPBWR2, NPC1, NPR2, NR2F6, NUP62, PIK3R3, PMPCA, PNLIPRP2, PPARG, PPP2R5D, PROS1, PTK2B, RAC2, SH3BP5, SPEN, ST3GAL6, SYK, TBPL1, XBP1
